Organism: Homo sapiens
Source: Harmonizome dataset LINCS L1000 CMAP Signatures of Differentially Expressed Genes for Small Molecules
Set type: small molecule perturbation
Association: gene-small molecule associations by differential expression of gene following small molecule perturbation
Measurement: gene expression by L1000 assay

Increased expression (64):
1060P11.3, ADRB2, ANXA3, ATF3, BMP2, BTG3, CAV1, CCN1, CCND1, CDC25A, CSRP1, CUX2, CXCL11, DUSP7, EGR1, ESR1, EZR, F3, FHL2, FOSL1, GADD45A, GBP1, H1-2, H2AC25, H2AC6,
H2BC12, H2BC12L, H2BC5, H2BC6, H2BC7, H2BC9, H4C8, HACD1, HBEGF, HDAC9, HSPA4L, KCTD5, KLHL21, LAMC2, LAPTM4B, LMO4, MARCHF7, MEIS1, MMP9, MT1E, MYC, ODC1, OXSR1, PMAIP1, PODXL,
RGS2, SCGB1D2, SERPINB2, SESN1, SLC1A3, SLC35F2, SLC39A6, TMEM158, TPM4, UAP1, XIST, YWHAE, ZNF652, ZW10

Decreased expression (78):
- ADD3 (adducin 3)
- AHR (aryl hydrocarbon receptor)
- AKR1B10 (aldo-keto reductase family 1 member B10)
- AKR1C1 (aldo-keto reductase family 1 member C1)
- AKR1C2 (aldo-keto reductase family 1 member C2)
- AKR1C3 (aldo-keto reductase family 1 member C3)
- ALDH1A1 (aldehyde dehydrogenase 1 family member A1)
- ALDH3A1 (aldehyde dehydrogenase 3 family member A1)
- ALDOA (aldolase, fructose-bisphosphate A)
- ALOX5 (arachidonate 5-lipoxygenase)
- ASPH (aspartate beta-hydroxylase)
- BICC1 (BicC family RNA binding protein 1)
- CADM1 (cell adhesion molecule 1)
- CAT (catalase)
- CD24 (CD24 molecule)
- CD58 (CD58 molecule)
- CEMIP2 (cell migration inducing hyaluronidase 2)
- CFI (complement factor I)
- COL3A1 (collagen type III alpha 1 chain)
- COL5A2 (collagen type V alpha 2 chain)
- COL6A3 (collagen type VI alpha 3 chain)
- CXCL12 (C-X-C motif chemokine ligand 12)
- CYB5A (cytochrome b5 type A)
- CYP1B1 (cytochrome P450 family 1 subfamily B member 1)
- DDX3Y (DEAD-box helicase 3 Y-linked)
- DNAJB1 (DnaJ heat shock protein family (Hsp40) member B1)
- DPYSL3 (dihydropyrimidinase like 3)
- EIF1AY (eukaryotic translation initiation factor 1A Y-linked)
- EPHX1 (epoxide hydrolase 1)
- ERBB3 (erb-b2 receptor tyrosine kinase 3)
- FABP7 (fatty acid binding protein 7)
- FGG (fibrinogen gamma chain)
- FXYD2 (FXYD domain containing ion transport regulator 2)
- FZD7 (frizzled class receptor 7)
- GLRX (glutaredoxin)
- GNAS (GNAS complex locus)
- GPX2 (glutathione peroxidase 2)
- HOXA5 (homeobox A5)
- HSPA1A (heat shock protein family A (Hsp70) member 1A)
- IDH1 (isocitrate dehydrogenase (NADP(+)) 1)
- IGFBP4 (insulin like growth factor binding protein 4)
- JAG1 (jagged canonical Notch ligand 1)
- LAMB1 (laminin subunit beta 1)
- LGALS3BP (galectin 3 binding protein)
- LGR5 (leucine rich repeat containing G protein-coupled receptor 5)
- MAN1A1 (mannosidase alpha class 1A member 1)
- MARCKSL1 (MARCKS like 1)
- MLLT11 (MLLT11 transcription factor 7 cofactor)
- NEDD9 (neural precursor cell expressed, developmentally down-regulated 9)
- NRP1 (neuropilin 1)
- PGM1 (phosphoglucomutase 1)
- PIK3R1 (phosphoinositide-3-kinase regulatory subunit 1)
- PLPP3 (phospholipid phosphatase 3)
- PON2 (paraoxonase 2)
- PPIC (peptidylprolyl isomerase C)
- PRDX2 (peroxiredoxin 2)
- PSD3 (pleckstrin and Sec7 domain containing 3)
- RARRES1 (retinoic acid receptor responder 1)
- RNF128 (ring finger protein 128)
- RPS4Y1 (ribosomal protein S4 Y-linked 1)
- S100A7 (S100 calcium binding protein A7)
- SFRP1 (secreted frizzled related protein 1)
- SKAP2 (src kinase associated phosphoprotein 2)
- SPARC (secreted protein acidic and cysteine rich)
- SPINK1 (serine peptidase inhibitor Kazal type 1)
- TCN1 (transcobalamin 1)
- TF (transferrin)
- THBS2 (thrombospondin 2)
- TMEM255A (transmembrane protein 255A)
- TMX4 (thioredoxin related transmembrane protein 4)
- TOP2A (DNA topoisomerase II alpha)
- TRIM2 (tripartite motif containing 2)
- TTC9 (tetratricopeptide repeat domain 9)
- UBE2A (ubiquitin conjugating enzyme E2 A)
- UBE2C (ubiquitin conjugating enzyme E2 C)
- UGP2 (UDP-glucose pyrophosphorylase 2)
- WWTR1 (WW domain containing transcription regulator 1)
- YWHAB (tyrosine 3-monooxygenase/tryptophan 5-monooxygenase activation protein beta)

Gene set: BRD-K76401790_JNK-IN-5A_A375_24_h_3.33_um
